Organism: Homo sapiens
Source: Enrichr library LINCS L1000 Chem Pert
Set type: genes differentially expressed after treatment with a drug or compound
Resource: https://clue.io/

Up-regulated or higher (91):
- AASS (aminoadipate-semialdehyde synthase)
- ABCA1 (ATP binding cassette subfamily A member 1)
- ABHD2 (abhydrolase domain containing 2, acylglycerol lipase)
- ADH5 (alcohol dehydrogenase 5 (class III), chi polypeptide)
- AKR1C2 (aldo-keto reductase family 1 member C2)
- AKT1 (AKT serine/threonine kinase 1)
- ALG13 (ALG13 UDP-N-acetylglucosaminyltransferase subunit)
- ALMS1 (ALMS1 centrosome and basal body associated protein)
- ALOX5AP (arachidonate 5-lipoxygenase activating protein)
- ANKRD12 (ankyrin repeat domain 12)
- AP2S1 (adaptor related protein complex 2 subunit sigma 1)
- APIP (APAF1 interacting protein)
- APOBEC3G (apolipoprotein B mRNA editing enzyme catalytic subunit 3G)
- ARHGEF18 (Rho/Rac guanine nucleotide exchange factor 18)
- ARHGEF3 (Rho guanine nucleotide exchange factor 3)
- ASB4 (ankyrin repeat and SOCS box containing 4)
- ASCL1 (achaete-scute family bHLH transcription factor 1)
- BNC2 (basonuclin zinc finger protein 2)
- CALM2 (calmodulin 2)
- CAP1 (cyclase associated actin cytoskeleton regulatory protein 1)
- CASKIN2 (CASK interacting protein 2)
- CBLL1 (Cbl proto-oncogene like 1)
- CD81 (CD81 molecule)
- CDHR1 (cadherin related family member 1)
- CDKN2D (cyclin dependent kinase inhibitor 2D)
- CDKN3 (cyclin dependent kinase inhibitor 3)
- CDV3 (CDV3 homolog)
- CEBPD (CCAAT enhancer binding protein delta)
- CHIT1 (chitinase 1)
- CHRDL1 (chordin like 1)
- CLN3 (CLN3 lysosomal/endosomal transmembrane protein, battenin)
- COMMD4 (COMM domain containing 4)
- COX7B (cytochrome c oxidase subunit 7B)
- CPA4 (carboxypeptidase A4)
- CREB1 (cAMP responsive element binding protein 1)
- CTF1 (cardiotrophin 1)
- CYP2W1 (cytochrome P450 family 2 subfamily W member 1)
- DCAF10 (DDB1 and CUL4 associated factor 10)
- DDIT4 (DNA damage inducible transcript 4)
- DNMT3L (DNA methyltransferase 3 like)
- DSE (dermatan sulfate epimerase)
- DSG1 (desmoglein 1)
- DSG2 (desmoglein 2)
- EMX1 (empty spiracles homeobox 1)
- EP300 (EP300 lysine acetyltransferase)
- EPAS1 (endothelial PAS domain protein 1)
- ERLIN1 (ER lipid raft associated 1)
- EYA2 (EYA transcriptional coactivator and phosphatase 2)
- FAM53C (family with sequence similarity 53 member C)
- FBXO9 (F-box protein 9)
- FKBP1A (FKBP prolyl isomerase 1A)
- FOXN3 (forkhead box N3)
- FOXRED2 (FAD dependent oxidoreductase domain containing 2)
- GABBR2 (gamma-aminobutyric acid type B receptor subunit 2)
- GJB3 (gap junction protein beta 3)
- GNG13 (G protein subunit gamma 13)
- GPRASP3 (G protein-coupled receptor associated sorting protein family member 3)
- GRID2 (glutamate ionotropic receptor delta type subunit 2)
- GTSE1 (G2 and S-phase expressed 1)
- H2BC8 (H2B clustered histone 8)
- H4C1 (H4 clustered histone 1)
- HSD17B11 (hydroxysteroid 17-beta dehydrogenase 11)
- IDH2 (isocitrate dehydrogenase (NADP(+)) 2)
- IL6ST (interleukin 6 cytokine family signal transducer)
- ITGA8 (integrin subunit alpha 8)
- ITGBL1 (integrin subunit beta like 1)
- JUN (Jun proto-oncogene, AP-1 transcription factor subunit)
- KAT8 (lysine acetyltransferase 8)
- LMO4 (LIM domain only 4)
- LOXL1 (lysyl oxidase like 1)
- MAIP1 (matrix AAA peptidase interacting protein 1)
- MNAT1 (MNAT1 component of CDK activating kinase)
- MPC2 (mitochondrial pyruvate carrier 2)
- MVB12B (multivesicular body subunit 12B)
- NAXD (NAD(P)HX dehydratase)
- NPRL2 (NPR2 like, GATOR1 complex subunit)
- PCDH7 (protocadherin 7)
- PPARG (peroxisome proliferator activated receptor gamma)
- PPFIBP1 (PPFIB scaffold protein 1)
- PPP1CC (protein phosphatase 1 catalytic subunit gamma)
- PPP3R1 (protein phosphatase 3 regulatory subunit B, alpha)
- RBM15B (RNA binding motif protein 15B)
- RRP8 (ribosomal RNA processing 8)
- SNCA (synuclein alpha)
- STX1A (syntaxin 1A)
- STXBP2 (syntaxin binding protein 2)
- SYK (spleen associated tyrosine kinase)
- TAOK2 (TAO kinase 2)
- TAX1BP1 (Tax1 binding protein 1)
- TDRD3 (tudor domain containing 3)
- TRIM13 (tripartite motif containing 13)

Down-regulated or lower (137):
TOR1A, FRAT1, ADAM5, ZMIZ1, ASTN1, ZNF821, H2AC6, PTK2, BTN3A1, ATP6V1D, CIAO3, CEACAM21, GNAS, PRKACA, FOLH1, DUSP3, COX5B, ADGRE3, CTTN, COBLL1, AP1M2, ASNS, CDH18, ALOX12B, TIMM17B,
RNH1, LAGE3, ADCK2, FERMT2, ZNF83, PIP4K2B, QTMAN, H2AC8, GPX7, FXYD3, CHMP6, GK, FRS3, ADSS2, CDC42EP3, CAPNS1, SMC4, TRAM2, ART3, NOLC1, STAT5B, ATP8B4, CNR1, DDOST, FUT2,
GDF2, ARAP3, IKBKB, BCL7A, AMD1, DAXX, CRYBB1, ZNF862, APOA1, IGHM, CHRNA4, ARL1, ADGRA2, ZMYM2, PLEKHH3, ANXA2P3, CCL18, GCNT3, FBN2, CD14, EPS8L2, ALOX12, KYAT3, BCL6, NT5DC2,
ZBTB3, ALAD, RETREG2, EED, IL1B, FAM13A, DEGS1, CDC16, CES3, AP4S1, FGFR2, GABRG2, ARFGEF2, PSME2, MRM2, GRK3, HNRNPC, ZNF91, GFI1B, AQP1, GNB3, C7, HOXC4, H2AC4, HPCA,
OXCT1, ANKRD36BP2, DCAKD, ANXA5, HMGCR, TJP1, ELMO1, ACOT13, CACNG1, ODR4, BCAR3, SACK1E, CAPRIN1, KIFBP, HTATSF1, CNOT4, ACTR5, AIMP2, IFT81, CMA1, ADRB2, PAFAH1B3, GUCY1A2, AMH, GPRC5B,
EIF4EBP1, NIBAN1, ARHGAP26, CCPG1, ABHD5, MYL9, TEDC2, FRAT2, BMP1, FLJ11292, ARMC8, EGFL6

Gene list: CPC006 VCAP 24H-chr 2797-80.0
